NPBWR1
Homo sapiens, Harmonizome dataset LINCS L1000 CMAP CRISPR Knockout Consensus Signatures

neuropeptides B/W receptor 1.  (NCBI Entrez Gene Database, 2831)

Link: https://ncbi.nlm.nih.gov/gene/2831
Set type: gene perturbation
Association: gene-gene associations by differential expression of gene A following perturbation of gene B
Measurement: gene expression by L1000 assay

Increased expression (248):
STK10, CCP110, BEX1, CASP10, IL13RA2, AZGP1, LGALS1, LAMP3, MELK, ADI1, ZDHHC11, LGR5, MAGEA3, PSAT1, KLK5, BEX3, GOLGA8H, MAGEA4, ABLIM1, IFI6, CPT1A, GSTA1, TCEAL9, CRISPLD2, TPD52,
CDH5, LPCAT1, GRIA2, CD320, HOXC6, GAB2, ACTN4, UCHL1, NEFH, DDAH1, SLC26A2, NFIB, TMSB15A, RUNX3, HPCAL1, NTRK2, PMP22, MAEA, BRD4, CRK, CLDN5, MAGEA12, GGH, CD93, CDC20,
CCNA2, KRT7, LAPTM4B, KLF5, FBLN2, TRIP13, CADM1, CAV1, RAPSN, ARHGAP29, NID1, KIF5B, NCOR2, NAA15, DDX39A, CCNF, TRIB3, DNMT1, SMC1A, NLGN4X, KIF14, SNAP25, TNNC1, MFAP5, CXADR,
HSPA4L, TSPYL5, HERC5, GPM6B, GLS, RNASE1, ADIRF, UBE2G2, MGP, ABHD17A, PTCH1, RAPGEF5, SYT1, EPB41L3, UBE2S, DGKZ, MID1, MYBPC1, ITGA6, OLFM4, KIF18B, EGFL6, EMP3, GARS1, SLC7A1,
GNA11, FBXW7, RIN3, RET, VPS37B, NECTIN3, EMP2, POLG, CALML5, MAGEA11, SLC38A1, FBLN5, STUB1, CBX1, CLDN1, CCN3, PPFIA1, C1orf115, TPSAB1, TRIM44, SHOX2, PIEZO2, COL6A2, ASPN, KAZN,
RELB, FGFR1, PTP4A3, APOLD1, DUSP7, CDK9, MEN1, ALCAM, CEP15, BRD2, SPARCL1, PRR7, CCN2, VWF, CCDC92, MFAP3L, MYBL1, PRKCZ, MYL1, TYRP1, PLXNC1, DOCK9, SCGN, STIP1, PTBP1,
GATM, ZNF551, CNN3, GATA2, PDLIM2, KRT14, ETV5, HNRNPM, TNFRSF1A, MSLN, BRMS1, RBMS1, EEF1A2, AMDHD2, CCND1, CEP350, RRAGD, LSM5, SKP2, SCGB1D2, HSPB8, SPEN, SCAF11, MED1, APOA1,
ELOVL5, AP2M1, DEPDC1, MAP2K2, ACOT9, PDZD2, CHST12, NDUFS6, ANKRD11, NDRG4, EXT1, ERG, NSD2, RAD23A, SPTBN1, NDC80, PUF60, AGAP1, SNRNP70, ADAT1, SETD5, MAGEA1, NEFM, CDC37, TWIST1,
GAS6, IRAK1, PRUNE2, ALDOB, KCNK3, NIP7, DPY19L1, TSPO, PIN1, SCRIB, EXOC3, EML3, NMNAT2, BGN, ABCA3, TRIM36, RGS5, ABHD3, SSNA1, DYNLL1, CLGN, OAS3, SPINK1, DDX21, CLDND1,
DAZAP1, MPC2, TPPP3, FSCN1, MSX1, ACE2, CHN1, S100B, RSAD2, EMP1, COX8A, C4BPA, TUBB4B, PPP2R2B, COL18A1, LUC7L3, GSTP1, ARHGAP45, TIE1, WDR13, UPF3A, ELN, ANGPT2

Decreased expression (250):
CAMK2N1, S100A8, NFKBIE, CA12, NVL, TNC, AMIGO2, IKBKE, UPK1B, FN1, TFPI, ACTG2, TNFAIP3, CEMIP, S100A9, CTSB, PLOD2, SELENBP1, DNAJB9, LXN, LYZ, C1orf54, CETN2, PCNA, GSTT1,
COL4A6, LTBP1, BPHL, RGS10, SERPINA3, CSTA, EFEMP1, TOX3, SLC2A10, PLAAT4, DUSP2, TFF1, SPRR3, SPOCK1, HNMT, JUP, MS4A1, CRYBG1, SLC25A14, SLC16A4, GBP2, PPBP, YPEL5, SLC14A1, MEIS1,
DNAJC12, RASGRP1, BPIFA1, KYNU, AK4, CNN1, TMEM47, COG7, BCAS3, TGFBI, TXNDC9, COL4A5, PTPRO, TMEM243, CTSH, MSMB, GSTM3, CD2, IGFBP5, LTF, NUDT4, TIMM9, FAM162A, NELL1, SLC44A4,
TLR4, IKZF1, DHDDS, LPXN, TCN1, MAOA, KDM5D, CNTN1, VAMP8, SERPINB1, ZNF277, CCR5, PRKAR2B, MUC5B, BIK, PCK2, LPAR6, BLNK, VEGFC, COL6A3, PPP2R3C, VEGFA, CST1, CD3D, NMB,
GPX2, FIG4, BPGM, POLB, PITX1, SHROOM2, FTH1, KCNK1, SEC23A, DHRS9, CGA, CDK14, HSPB6, GZMK, DIP2C, ADAM28, S100P, CRLF1, CXCL10, ANXA10, ARL1, ZNF185, MAPKAPK5, GMDS, CA14,
EAPP, MIR22HG, FUCA1, NNAT, CXCL8, FNBP1L, CITED2, SAT1, ACP3, CASD1, NPAS2, SORBS1, MEIS2, DOK5, FST, ENTPD3, ARPC3, SERPINF1, MLPH, SKIC8, SIGLEC15, LRRC17, BACH1, WNT5A, CTSC,
THBD, DENND1B, PRKD1, BMERB1, TPM2, CST4, RAP1A, PPP1R1A, KMO, SMCO4, SEMA3A, COMMD10, IDO1, NUDT11, PHLDA2, CD27, RRAS, STK39, CEACAM7, TIMM22, KLF10, GLUL, ADM, ADNP, MAN1C1,
FOXF1, BET1, STEAP1, TUBB2A, SASH3, PYCARD, PHLDA1, TSPAN1, MBOAT7, ZNF589, RGCC, RABL3, ATP9A, PTGS2, DHRS7, TENT5C, VWA5A, IL2RG, TRAPPC3, LPAR1, EEF1AKMT3, CLEC7A, NANOG, NPY, EREG,
UGP2, GDI2, PDCD10, DHRS3, SLC4A1, BCL10, BCL2A1, C3, COPS4, CYP27B1, NME5, CDH6, PDIA3, IGBP1, PLK1, POLE2, CPED1, PLCB1, TMEM158, CA9, COCH, UQCRC2, ARMCX2, CAPZA2, SINHCAF,
S100A2, ZNF217, TBX2, CDCA4, MCL1, LSM1, CXCL1, LIN28A, POLR2D, HSD11B2, GCC2, ATP5F1C, SSR4, BCL11A, AKR1C2, LYRM4, KCNMB1, CD1C, IFT52, MRTFB, ADA, MRS2, ADH5, MUC5AC, CHKB
